# Genes Down-Regulated In Human HD Cingulate Cortex Vs Control PMID32070434

Organism: Homo sapiens
Source: Enrichr library HDSigDB Human 2021
Set type: gene signatures collected for Huntington's disease research
Resource: https://www.hdinhd.org/

Genes (475):
CRYM CLDN16 DNAJB7 SFTPA1 NECTIN4 PRMT8 GPHN QRFPR PRKCG PARM1 LSM11 NWD2 DNAJC5G AMY1A SYP PPM1E HPCA PGPEP1L TWIST2 PLCH1 GCNT4 SLC2A3 ADAD2 CD36 NXPH4
PCDHGC5 MAP10 MLIP PLCXD2 MIR124-2 KCP SLC4A10 KRT5 DGKI SLC39A10 PGLYRP4 BICDL2 TCEAL5 DPY19L2P2 SLC1A6 MS4A8 AMY2B TRAV8-3 LRTM2 RXFP1 TYRP1 GGT7 PCP4 SMYD2 UBE2QL1
FFAR4 CCR9 BARX2 ABRA ALDH1A2 TESMIN TNIP3 SLITRK1 KLHL35 CNTN6 CNTN5 SLC16A14 KATNB1 GJD2 ETV3L PPEF1 SVOPL NUDT11 SPATA31A5 SERTM1 MECR SLIT1 GPR68 ISLR2 CSN1S1
IL1RAPL2 NEK2 UNC5D DPY19L2 ABCC12 SLC30A3 GPR149 GDA SYT4 ATP6V1C1 COL19A1 NCALD KIAA1217 RGS7BP PGAM1 MYLK3 TPH2 KRT1 SMIM17 PDYN EPHA8 SLC26A4 TLL1 GALNT17 GPRIN2
DNAH3 SV2B CNTNAP5 DDX24 RSPO2 AMY1C GPR61 SYT10 COL25A1 FAM234B SPATA31A3 HMGCLL1 WSCD2 RUMY3 LMO1 CENPF UCHL1 FER1L6 KRT33A SNURF STYK1 SCML4 PTPN3 STOML1 GLRA2
SPATA31A1 GPCPD1 SLC2A14 OR2T8 OSTN PPP1R2P1 GPR52 OR2T6 USP11 CD200R1L GNG13 PGAM4 NPBWR1 DCTPP1 FAM163B KLK5 RTP1 GLDC SLC60A1 FBXO40 STXBP1 NUTM2D KCNJ1 IARS1 ZNF804B
RFX8 PRSS12 KRTAP16-1 NUTM2F HSPB3 NUTM2G KCNIP4 SST RAB27B PTER ARHGAP20 FAM135B ULBP2 CHGB TCP11 FHIP1A KCNK4 SLC22A17 CDKL4 PKLR DYNLT3 NCOA7 FAM209A GAP43 CD200R1
CRH NYAP2 GRIN3A BDNF SCG2 FBLN7 PPP1R17 CD244 ANKRD63 NUDT18 TECTA NETO2 FLYWCH2 KIF9 SPATA31A6 DYNC1I1 GREM2 LUZP2 GABRQ PNMA5 AMY2A LRRC24 PNPLA5 SVOP SLC22A9
OR10AC1 WDR55 DMBT1L1 SMIM18 NUTM2E ZCCHC18 GLRA3 RFC3 PNOC EXOC3L4 CALM1 TAC1 RUMY1 OLFM3 DNAH2 FLT3 RTL4 ATP6V1D LRRC49 OR2W3 MYLK2 MAEL GAD2 PCYOX1L DAB1
HTR2C WNT4 ARMC2 TMEM200A CNTNAP1 KLHL14 CYB5R1 PTPRN FABP1 FGF10 ATP6AP1 LYZL4 SLN NTSR1 GOLT1A SLC32A1 WNT1 SFTPA2 NPFFR2 OR1F2P PDK3 CHRNA9 ADRA2A KCNQ5 EPHA5
MAP1LC3B2 CDH8 RBP4 OR2T12 NUTM2A AHRR TRIP13 OR11H4 ASTL MAP1LC3B PRRG3 GALNTL6 GALR1 FSTL4 GABRG2 TRPC5 AGBL1 BRIP1 HTR7 THEMIS PPP1R2 CRYBB1 ATP13A2 NELL1 NAP1L2
CLDN4 FREM3 NNAT SCAI CACNA1F PPP1R2B SYNPO2 LNP1 RUMY2 SPTSSB AMIGO2 KRT7 KCNS2 TPBG DRD5 TRIML2 TRDC OR2T33 CACNA1S ERC2 C1QL3 TUBB3 FAM209B TRAV8-1 GABRA3
CHRM4 SYNGR3 PCSK1 RTN1 CHML STRA6LP ITK PCDHAC2 TBC1D9 TMPRSS13 KCNK3 KCNK2 CLSTN2 ULBP3 DTL PIWIL1 ANKRD66 KNCN SMIM24 DCLK1 OVOL2 ENTPD4 SPATA31C2 OR1F1 ULBP1
ST6GALNAC5 SLC12A1 TRIM6 RPE65 SLIT3 KCNH1 COL13A1 TMEM196 NXPH2 CLRN3 CHRM2 KRT13 ATOH7 F7 ADTRP AMY1B STXBP5L SOWAHB RPS6KL1 SCN7A CHRNB2 DSG2 NOXO1 GRP CGREF1
TDRD5 XKR4 HTR6 ZBBX SLC22A25 DPY19L2P1 NMU MAD2L1BP L1TD1 SLC7A4 TUBG1 CCDC42 VAMP2 KRT83 ARK2C KLK7 NOMO3 PKP3 UTS2B MAS1 TPBGL LYRM9 HTR3A OXGR1 C1QTNF9
KCNB2 SPATA31C1 TNN DUSP13B EPCAM OXCT1 MAL2 ATP5MC3 CCNA1 RSPH14 MME SLC17A6 SPATA31A7 NEUROD6 MAPK15 DOP1B PROKR2 OCA2 NOMO2 PTPRR RIT2 C1QTNF9B FBXO9 IGFN1 NPY2R
CCDC87 NUTM2B TAFA2 RAB36 KCNH5 VSIG1 NUDT10 MCHR1 AGBL4 NELL2 CD83 NOMO1 EMC7 OSR1 NPAS4 VSX2 ADAMTS3 SPHKAP OTOGL MYO3B STAC2 RGS4 ZCCHC12 SSTR4 LRRC4C
TUBB2A OPRM1 CALB1 RELL2 SPATA31E1 SLC22A10 GRM5 AP1S1 HIPK4 DSG3 ADCYAP1 CDCA5 DIRAS2 LOXHD1 ST8SIA2 MUC5AC CCK SNRPN ASB2 FCMR KCNH7 CLPS RFX6 LORICRIN KLHL10
CACNA1B CCKBR RAB3B CPNE8 ENTPD3 TGM3 DLK2 THPO FNDC9 NRIP3 RUMY4 COL26A1 KCNV1 LYPD8 CHST13 PLPPR4 TM6SF1 SIDT1 PTPRQ IQCC DACH1 SNAP25 ADAMTS19 HNRNPH2 PFKFB1

Study: PMID:32070434
